Organism: Homo sapiens
Source: Harmonizome dataset CM4AI KOLF21J CRISPRi Gene Perturbation Atlas
Set type: gene perturbation
Association: gene-gene perturbation associations by differential expression of gene A following perturbation of gene B
Measurement: gene expression by RNA-seq

Increased expression (318):
GABRB2, KMO, KCNE4, CLDN14, CLDN20, GBP3, RAB27B, UBXN10, TMEM82, ELOVL2, MXD3, MMP19, ASB12, SLITRK3, SLC39A4, NUTM2A, SLC25A20, ALOX15B, FMO3, LRRD1, SLC25A34, NFILZ, CCDC78, CCR10, TMC8,
BHLHA15, AGA-DT, SSUH2, NLRP14, FBXL22, ALG1L2, EEF1AKMT3, WAS, GLDN, FYB1, PLIN5, TNFSF4, ADAMTS9, PCDHGB3, CCDC68, TMEM191C, GJB1, HES3, RASA4B, ECEL1, HES4, DUXA, SPAM1, SLC16A11, PRICKLE4,
SERPINA11, CX3CL1, TXNDC2, PRSS41, TNNI1, PI16, LRRC55, LRRC56, NALCN, SHISA7, CRH, CRIP1, NUDT18, HBZ, PTK6, HYPK, OXT, BMP5, ETV2, LDHC, GNAT1, NRROS, UBE2U, HBA1, PDE7B,
PAX9, PAX6, NPSR1, OLIG3, ASB10, CIITA, MMP20, FCRL5, LYNX1, HCRTR2, DSG3, NIPSNAP3B, SPMIP9, RHCG, FRG2C, FMOD, C9orf43, MLN, SMLR1, APOBEC3B, MYZAP, IQCF3, PIRT, MYEOV, CMKLR1,
LY6H, SPATC1, HTRA4, BNC1, SPATA31H1, PNMA6F, C17orf114, TMA7B, CFAP157, H4C2, GRAMD2A, GGTA1, ALPG, MISP3, STING1, GOLGA6L7, OTOF, ROPN1L, UGT2A1, DLK1, ACTL8, ATP13A5, DPF3, SLC22A11, TMPRSS11F,
TMPRSS11A, AGTR1, RASL10A, MYO7B, TXLNB, DNAJC5G, PROKR1, SCGN, SCG2, OR1F1, PTPRH, BEST3, OPN5, CCR3, ARMS2, PRR18, C1QTNF7, MIP, MYH13, NHLRC4, ZNF575, OR2A14, TMEM233, C3orf80, AMBP,
SLC26A4, CHRNA10, HSPB9, GCOM1, ANKRD61, GOLGA6A, ADAM8, CD5L, SLC6A13, TMED6, KCTD21, DRD4, PCDHGA7, XK, EVPLL, RASGRP3, CXCR6, ADORA1, ZNF471, COL11A2, PHOSPHO1, PCDHGB1, GAL3ST2, LRRC43, SLC14A2,
EDN1, DYDC1, DDX60, CERKL, HCRT, GABRR2, IL40, IL13, IFI35, TCAP, SLC25A31, HPCA, IGIP, INSL3, SERPINB8, AOC2, PCSK1, ADAM12, MB, DLEC1, GCNT7, DND1, CTSF, PCDH12, PPP1R14C,
TIPE2, CNGB3, ZC3H11D, MAP6, CFP, CTXN2, AICDA, SLC4A1, SIGLEC15, GPR68, INCA1, OR52N2, GREM2, SCIN, TRPM5, CYP4B1, PIK3R6, NPR3, CD22, C16orf54, CD226, ASCL5, ASCL3, POPDC2, HTR4,
ADAM21, TMPRSS12, SHISA3, FRMPD2, BPIFC, LAMP5, PCDHGA11, CCDC83, DNAJC28, SLC10A5, NUTM2G, ZNF804A, CLCF1, CSF3R, SCN3A, TAS2R46, NWD2, DAND5, GH1, CMPK2, FGF6, PANO1, ATP7A, RAB33A, BATF3,
AGAP5, HJURP, YTHDF2, EHD1, NEDD1, CLDND2, FMN2, DMC1, FERMT1, CCNH, MECP2, ZNF415, PIN4, SEPTIN4, SYNE1, PDGFB, FIS1, PTPA, TICRR, TPBG, SIAE, SYCP1, RABL2A, MMRN2, SKIDA1,
PIK3IP1, NBPF14, CSPG4, PTH2R, DLAT, C16orf46, ODAD2, TLN2, CASP2, CGGBP1, BCAS2, ABCD4, MYOZ3, PARVB, RBMX, CCDC18, COMMD7, OSGEPL1, JPT2, ZBTB11, KGD4, OSBPL11, CALU, PGGT1B, KLF6,
PXN, PDCD6, PRKAG2, COX6B1, EPHA1, ANAPC1, ITFG2, LITAF, ST3GAL6, KIF4A, SLC25A11, OTUD1, NEK5, OMG, IFT38, LRIG1, POLR3G, MAP2K1

Decreased expression (115):
- HAPLN1 (hyaluronan and proteoglycan link protein 1)
- TTYH2 (tweety family member 2)
- BBS5 (Bardet-Biedl syndrome 5)
- REXO1 (RNA exonuclease 1 homolog)
- ELMOD1 (ELMO domain containing 1)
- FAM50B (family with sequence similarity 50 member B)
- FTCD (formimidoyltransferase cyclodeaminase)
- C11orf96 (chromosome 11 open reading frame 96)
- ATP8B3 (ATPase phospholipid transporting 8B3)
- BMP2 (bone morphogenetic protein 2)
- SLC13A5 (solute carrier family 13 member 5)
- FGFR3 (fibroblast growth factor receptor 3)
- OAF (out at first homolog)
- CYP2F1 (cytochrome P450 family 2 subfamily F member 1)
- IL12A (interleukin 12A)
- ABCA12 (ATP binding cassette subfamily A member 12)
- RASA4 (RAS p21 protein activator 4)
- RNASE1 (ribonuclease A family member 1, pancreatic)
- CHCHD1 (coiled-coil-helix-coiled-coil-helix domain containing 1)
- ZSCAN22 (zinc finger and SCAN domain containing 22)
- PHYHIPL (phytanoyl-CoA 2-hydroxylase interacting protein like)
- PLAC1 (placenta associated 1)
- SVOPL (SVOP like)
- SDR42E2 (short chain dehydrogenase/reductase family 42E, member 2)
- IDI2 (isopentenyl-diphosphate delta isomerase 2)
- MAGEA4 (MAGE family member A4)
- MMAA (metabolism of cobalamin associated A)
- PKP3 (plakophilin 3)
- GALNTL5 (polypeptide N-acetylgalactosaminyltransferase like 5)
- SEMA4F (ssemaphorin 4F)
- VSTM4 (V-set and transmembrane domain containing 4)
- TAS2R31 (taste 2 receptor member 31)
- P2RX3 (purinergic receptor P2X 3)
- OLFM3 (olfactomedin 3)
- WFDC3 (WAP four-disulfide core domain 3)
- SPACA6 (sperm acrosome associated 6)
- GSDMB (gasdermin B)
- TMC4 (transmembrane channel like 4)
- LGALS8 (galectin 8)
- PRSS23 (serine protease 23)
- PIEZO2 (piezo type mechanosensitive ion channel component 2)
- TBC1D30 (TBC1 domain family member 30)
- TTLL3 (tubulin tyrosine ligase like 3)
- ZNF816 (zinc finger protein 816)
- DAB2IP (DAB2 interacting protein)
- ADARB1 (adenosine deaminase RNA specific B1)
- CREB5 (cAMP responsive element binding protein 5)
- ZNF668 (zinc finger protein 668)
- EML4 (EMAP like 4)
- UBE2Z (ubiquitin conjugating enzyme E2 Z)
- MALL (mal, T cell differentiation protein like)
- FSTL5 (follistatin like 5)
- MTNR1A (melatonin receptor 1A)
- H2BC21 (H2B clustered histone 21)
- DGKI (diacylglycerol kinase iota)
- C22orf15 (chromosome 22 open reading frame 15)
- RNF43 (ring finger protein 43)
- C2CD4C (C2 calcium dependent domain containing 4C)
- MYRFL (myelin regulatory factor like)
- GRK5 (G protein-coupled receptor kinase 5)
- GPS2 (G protein pathway suppressor 2)
- B4GALT4 (beta-1,4-galactosyltransferase 4)
- CREB3 (cAMP responsive element binding protein 3)
- RGS3 (regulator of G protein signaling 3)
- PPL (periplakin)
- THADA (THADA armadillo repeat containing)
- RPUSD4 (RNA pseudouridine synthase D4)
- KCNQ3 (potassium voltage-gated channel subfamily Q member 3)
- MED17 (mediator complex subunit 17)
- KCND2 (potassium voltage-gated channel subfamily D member 2)
- FH (fumarate hydratase)
- ADGRA3 (adhesion G protein-coupled receptor A3)
- SLC16A1 (solute carrier family 16 member 1)
- ZNF561 (zinc finger protein 561)
- RYR1 (ryanodine receptor 1)
- ACY1 (aminoacylase 1)
- IVD (isovaleryl-CoA dehydrogenase)
- DDX54 (DEAD-box helicase 54)
- PRMT7 (protein arginine methyltransferase 7)
- FAT4 (FAT atypical cadherin 4)
- RUMY2 (RUMY family member 2)
- DNAJB6 (DnaJ heat shock protein family (Hsp40) member B6)
- SLC2A4RG (SLC2A4 regulator)
- HEATR5B (HEAT repeat containing 5B)
- BRWD1 (bromodomain and WD repeat domain containing 1)
- CWF19L1 (CWF19 like cell cycle control factor 1)
- SNTA1 (syntrophin alpha 1)
- ALG6 (ALG6 alpha-1,3-glucosyltransferase)
- KBTBD11 (kelch repeat and BTB domain containing 11)
- ZNF263 (zinc finger protein 263)
- MYBL2 (MYB proto-oncogene like 2)
- RTL4 (retrotransposon Gag like 4)
- RNASEH2A (ribonuclease H2 subunit A)
- SESTD1 (SEC14 and spectrin domain containing 1)
- PNPLA2 (patatin like domain 2, triacylglycerol lipase)
- ELOVL5 (ELOVL fatty acid elongase 5)
- BTAF1 (B-TFIID TATA-box binding protein associated factor 1)
- TMEM132B (transmembrane protein 132B)
- ERGIC3 (ERGIC and golgi 3)
- BIVM (basic, immunoglobulin-like variable motif containing)
- EDNRA (endothelin receptor type A)
- VASH1 (vasohibin 1)
- OSGIN2 (oxidative stress induced growth inhibitor family member 2)
- SPOCD1 (SPOC domain containing 1)
- MKRN2OS (MKRN2 opposite strand)
- COMMD10 (COMM domain containing 10)
- MTM1 (myotubularin 1)
- CATSPER2 (cation channel sperm associated 2)
- MRPL46 (mitochondrial ribosomal protein L46)
- TCP1 (t-complex 1)
- TUBB6 (tubulin beta 6 class V)
- KIF13B (kinesin family member 13B)
- NOLC1 (nucleolar and coiled-body phosphoprotein 1)
- MTUS1 (microtubule associated scaffold protein 1)
- WASF3 (WASP family member 3)

Gene list: EXOSC10
exosome component 10.  (NCBI Entrez Gene Database, 5394)
